CPC014 SKB 24H-p5172-10.0
Homo sapiens, Enrichr library LINCS L1000 Chem Pert

Set type: genes differentially expressed after treatment with a drug or compound
Resource: https://clue.io/

Up-regulated or higher (47):
EIF1B, EHMT1, ANXA10, CRY2, DHRS12, DIPK2B, CCNH, MELK, CDH15, IGFBP1, CASKIN2, IGFBP2, CD40, ANXA11, OLFML2B, EP300, CEP97, ANXA2P1, NRF1, ALDH1A3, ALDOB, DRAM1, CCNF, HEG1, NPC1,
PTK2B, RPP38, SYNGR3, AAGAB, LOXL1, FN1, ATXN7L1, ITGA2, ANKRD12, EPHA3, PCM1, INTS3, HRH3, DNAH9, ING1, ADD3, BNC2, DDX52, ANK2, CBL, PMM2, CHMP1B

Down-regulated or lower (45):
HTR3A MAB21L1 PSORS1C2 ATN1 ATP6V0A1 GABBR2 IPO9 AKR1C3 ZWILCH COLGALT2 RETSAT ZNF783 PRKCI KCNJ16 DOCK6 ZNHIT6 AGER TAX1BP1 KIR3DL1 ETAA1 ACTL7A PPIA HUS1 PPFIBP2 AGPAT1
PIGH PRKX LOXL2 ZNF79 ZNHIT2 ITCH PRPH DENND2D ZNHIT3 NUMA1 DHRS2 UBAP2L OR10J1 NR4A3 HTR2C NUP188 CHAC1 ENDOU BIRC5 KCNS1
